Organism: Homo sapiens
Source: CM4AI KOLF21J CRISPRi Gene Perturbation Atlas, Harmonizome

Up-regulated genes (245):
MYO9B, FKBP10, CLIC5, TNFSF4, GRAP, S100G, SYTL4, EHD1, HLA-DPA1, PITX1, TNFRSF19, OR10A6, CALB1, STH, RXRG, CTAGE9, MYH14, ANGPTL7, C19orf67, HRC, TMEM108, RSPO1, SPACA1, EDA, KANK2,
SPATA46, PRSS50, PRR35, SLC45A2, GCM1, MAPRE3, MEIS1, SLC16A11, PGR, PRSS57, WEE2, GPR183, RCSD1, PAX7, SLC9A2, PCDHB6, FAM209A, HHATL, AVPR1A, SAG, GALP, LY6E, OC90, RDH12, TPD52,
CSF1R, ASB12, CCDC83, TBC1D2, ERAS, TMC5, CDKL3, PFDN5, SLC22A14, ARHGAP36, CES4A, OR4M2, CALCB, BANF2, FZD4, TSHZ1, GOLGA8R, UBASH3B, WBP2, SIRPG, SCN10A, GBP4, LMOD3, AIRE, CLEC4C,
KLHDC3, SERPINE3, OXER1, MPP4, TM4SF5, OR2B11, ZNF860, GGA3, TMEM87A, GK3, SCPPPQ1, SFTPC, FAM240C, ADAMTSL5, CCDC88B, RNASE9, TAS2R46, TRIM32, SLFN11, RASSF8, LRFN2, POC1A, PCDHGB4, MLN, CHRFAM7A,
GOLGA8H, FBXO39, NANOS3, ITIH6, GLUL, PADI4, REN, NPIPA8, UTS2R, LIN28A, SPHKAP, NXPE2, CFP, ANKRD46, TSPYL6, UPP1, MIA, SMIM23, C5orf46, OASL, SPDYE10, RSAD2, CDC123, SNTN, CCR4,
ANKRD2, MB, MTIF3, HHEX, SMAD4, CYP4F12, DMBX1, NLRP10, PNLDC1, IRF5, PSD3, GNAT3, LRTM3, H2BC3, NKAPL, TNIP3, GPHRB, P2RX7, APBB1IP, TMPRSS11D, STUB1, ETHE1, USH1G, IRF9, NHS,
F7, NPHS2, TINAG, EEF1AKMT1, TEKT5, MPDZ, CPEB2, AKAP10, ARSF, PGAM2, LOC107986837, PRDM12, SAMD7, ADH1A, HS3ST3B1, M1AP, ANKRD34A, SOWAHB, HMGCS2, TCAP, CLCNKA, MRPL18, SDR16C5, HTR3C, TRIM58,
GSC, NXPE4, ABO, HCRT, CIMIP2C, SCRT2, ENTPD8, DNM3, KY, CHRM1, ZNF831, RGPD4, ASB11, CD8B2, BNIP5, CNR2, UNC79, PSMC6, ASB5, SLITRK5, PTGER1, MS4A12, CYP4A22, TAS1R3, C1orf162,
SPMAP1, TRADD, GCM2, NSUN2, PNPLA1, ULBP1, ZNF878, SLC25A45, SLC5A6, DAW1, ABCC10, DSG3, KLK11, ACTA2, MAFG, DLK1, OIT3, CCAR2, PRH2, FOXL2, UBE2U, GP1BB, QRFP, LAX1, ZNF429,
ZNF726, CD1C, POTEI, OCLN, DUSP15, FRMD7, BHLHE40, ITGB3, APOL1, DHCR24, RGPD3, SPOCK2, FCHO2, GTPBP10, MAN2A1, COXFA4L3, KLHL35, ITPKA, TMED8, TMPRSS4

Silenced gene: ARHGEF15
